Organism: Homo sapiens
Source: Harmonizome dataset LINCS L1000 CMAP CRISPR Knockout Consensus Signatures
Set type: gene perturbation
Association: gene-gene associations by differential expression of gene A following perturbation of gene B
Measurement: gene expression by L1000 assay

Increased expression (250):
DNAJA3, XIC, ALDH1A1, MTUS1, MT1E, BMP4, IFI27, SFRP1, KANK1, LGALS3BP, WASHC4, MYH10, TRIM22, SRC, MT2A, SPOCK1, CXCL12, C3, SRPX, GOLM1, SOX9, GABRP, SAT1, TBX3, AQP1,
MT1G, MT1HL1, PFKFB3, LRIG1, GOLGA8A, MT1X, RGS5, GALNT7, XPO7, LPIN1, TNFSF10, MKNK2, PIK3C2B, ABCA8, MT1H, CASK, ABLIM1, ACADVL, SAMD4A, CTBP2, ZFP36L2, RARRES1, TGM2, PTK2, UCHL1,
PLS3, SCUBE2, OAT, PROM1, SELL, KLK10, MX1, ECHDC2, AKAP12, ADGRG6, LAMA3, MPDZ, GULP1, IL32, RFNG, NIBAN1, FABP4, C1orf115, GIMAP4, SGK1, COQ8A, BASP1, NT5E, SLC2A5, HSPA1A,
ALDH1A3, STOM, RABEP2, CHAC1, LHFPL6, TLE4, IRS2, XPNPEP1, BAG3, BTG1, DOCK9, HLA-B, OAS3, HSPH1, SLC16A1, SORBS1, UBAP2, CA2, TNFRSF10B, SPARC, SEC14L1, ISG20, CYP27B1, TPD52, DRAM1,
CADM1, PTCH1, PDCD4, USP9X, FOXJ3, CXCL6, BACH2, FOXO1, ACP2, TM9SF3, LY75, SIRPA, ENTREP1, APOD, NPIPA1, HMG20B, NISCH, SLC39A14, ENTPD4, S100A7, MAN1C1, MMP7, PKD1P1, OAS2, MSX1,
MYOF, MACF1, LUM, MT1F, PLAU, ALCAM, ADD3, GEM, SERPINB9, MRC2, TSPAN3, A2M, EIF5A, G0S2, COL4A5, GOLGA8H, POU2AF1, HERPUD1, SLC46A3, FMO1, IFI6, AFF1, MXI1, ECM1, TSC22D1,
RCAN1, AHCYL1, AZGP1, MSL1, CNTN1, ABCA1, TPM2, MID1IP1, PIK3R1, HLA-DRB1, MYBL1, HERC6, PNISR, PFN2, GBP1, SLC22A5, BBX, IRF7, SMC1A, EXOC7, ALDH2, APOL2, PCSK5, IL6ST, SCPEP1,
PDGFD, SPTBN1, MARCHF8, HIP1R, LXN, MPO, IFIH1, CX3CL1, VCL, TSPYL5, CDK5RAP3, PDZK1IP1, DDX3X, IGF1R, EIF2S3, CREBBP, PLSCR4, HSPA2, FTO, PABPC4, PTPRE, IER3, ARHGAP17, SLC7A1, SLC25A28,
CEP170, RUFY3, CLU, BST2, CREB3L2, CD200, STK10, ARID4B, NT5C2, KPNB1, CASP2, PLOD2, MYO1C, HNRNPH1, HECTD4, WDTC1, SP110, MME, WWC3, HLA-E, PBX3, MSN, DDIT3, IL33R, NES,
FKBP4, ZCCHC14, FXYD5, ABAT, MTCL1, SHOC2, SLC2A10, HEXB, H1-0, SEC62, DKK1, ADA, ANXA1, TOP1, GRK5, ERAP1, HMBOX1, PHF11, ERG, ASAP1, SEL1L, UPF3B, KLHL3, FHL1, HNRNPA1

Decreased expression (249):
RPS4Y1, S100P, KRT19, CNPY3, EIF1AY, KDM5D, FST, PECR, HMGB2, S100A2, NVL, FOLR1, AKR1C2, HP, DHRS2, ASS1, SRD5A1, PDGFC, DDX3Y, THY1, PTGS2, SDC2, PPP1R14B, MEA1, CRIP1,
DHDDS, NREP, RPA3, SUMO3, TMEM14B, SERPINF1, TPM4, RAMP1, CXCL3, F3, MUC5B, EMX2, FTH1, ODC1, NINJ2, MLF1, PTPRC, TPSAB1, CDK1, SKIC8, GNMT, KRT7, MAD2L1, ELN, HLA-DQA1,
MRPS18A, NUAK1, TNNT1, NOTCH3, INSM1, ASGR2, RBX1, HTRA1, PERP, PRKCB, GUK1, TIMM17B, PTMS, AFP, SKIC2, H2AZ1, CXCL2, LGR4, AHSG, MPC2, SLC39A8, FAM162A, NME1, MTARC1, LOXL1,
H2AZ2, BPHL, SOWAHC, WFDC2, POLE2, COMP, RTN2, ITM2A, SATB2, MSMO1, ADAT1, AKR7A2, AKR1C1, SERPINI1, INHBA, ORM1, EVI2A, EPHA4, CCL20, RAB25, KCNE4, GLOD4, HIGD1A, ATP5MF, LSM6,
P4HA1, CD1E, SNRPG, UGT2B17, FAR2, DMBT1, DSP, ACAN, TMSB15A, P3H2, THAP12, COX17, TMEM50B, YME1L1, CDC20, PFDN4, TMEM14A, MED21, CLEC7A, NUDT1, SKAP2, HMGN4, GOLT1B, DEGS1, POSTN,
SH3BGRL3, PSMA6, ARPC5, HSD11B2, CD52, COMMD8, ENO1, PLBD1, PKM, LIN7A, SAMSN1, COXFA4L2, ACSS3, ACOT13, NUSAP1, TXN, TMEM38B, GAS2, GNG10, EYA2, AGR2, METTL5, LYRM4, MRPL11, TFRC,
TIMP3, RBM3, CLIC1, CHKA, TRAPPC2L, MB, RANBP9, PODXL, CA12, LDHA, RNF141, PGK1, CSTA, LAMTOR3, CYRIB, PIMREG, S100A9, ERBB3, ITGAE, CAPZA2, SFTPD, PPA2, RCHY1, BAG2, PEG3,
MED28, CAMK1, HDAC2, ANGPT1, PEX2, COL6A3, NR4A2, ID1, TADA3, TYMS, MYL6, NDUFB7, LSM4, GPM6A, NSL1, CD1B, RFC4, LSM2, ID4, MUC2, PLGRKT, TMEM45A, UCP2, RBBP8, PAK1IP1,
TGFB3, MNAT1, LRRC15, KRAS, GGH, PINLYP, PTPRN2, NDUFA6, SLC35A3, NELL2, MAP9, MBOAT7, ZNF226, GINS2, COL1A2, PENK, TIMM8B, FABP7, CORO2A, SFTPA2, SIVA1, CD9, PPID, GCHFR, ATP2A3,
THBS1, TPPP3, DPYSL2, FGL2, ANAPC15, TIMM22, HSD17B8, CARTPT, TAGLN2, AK1, ENO2, CXADR, KLF5, GPR88, NFATC3, HOMER2, RSL24D1, AURKA, IVNS1ABP, CMTM6, CETN2, ARPP19, CKS2, CDKN3

Gene list: TOP2B
topoisomerase (DNA) II beta 180kDa. This gene encodes a DNA topoisomerase, an enzyme that controls and alters the topologic states of DNA during transcription. This nuclear enzyme is involved in processes such as chromosome condensation, chromatid separation, and the relief of torsional stress that occurs during DNA transcription and replication. It catalyzes the transient breaking and rejoining of two strands of duplex DNA which allows the strands to pass through one another, thus altering the topology of DNA. Two forms of this enzyme exist as likely products of a gene duplication event. The gene encoding this form, beta, is localized to chromosome 3 and the alpha form is localized to chromosome 17. The gene encoding this enzyme functions as the target for several anticancer agents and a variety of mutations in this gene have been associated with the development of drug resistance. Reduced activity of this enzyme may also play a role in ataxia-telangiectasia. Alternative splicing of this gene results in two transcript variants; however, the second variant has not yet been fully described. [provided by RefSeq, Jul 2008] (NCBI Entrez Gene Database, 7155)
Link: https://ncbi.nlm.nih.gov/gene/7155
